# tiaprofenic acid-4171

Organism: Homo sapiens
Source: Harmonizome dataset CMAP Signatures of Differentially Expressed Genes for Small Molecules
Set type: small molecule perturbation
Association: gene-small molecule associations by differential expression of gene following small molecule perturbation
Measurement: gene expression by microarray

Increased expression (98):
ABCB4, ACAN, ACSBG1, ADAM8, ADGRG1, ALPK1, ARHGEF10, BAIAP3, BMP8A, C10orf95, C3orf18, CAMK2B, CAPN10, CASP4, CCR5, CCR7, CDH2, CFAP69, CFDP1, CHST1, CNTNAP2, COL4A3, COL6A3, CPLANE1, CST4,
CTIF, CYP4F12, DAO, DAPK1, DENND3, DNAI2, DOCK6, EDN1, ELL2, EMID1, ERG28, F5, FABP3, FGF6, GABRA2, GBP1, GIPC2, GSK3A, GTPBP1, GUSBP3, HBE1, HLA-DPA1, HLA-DQB2, HOXA10, HPGD,
IL33R, INA, ING1, INO80B, ITGB3, KCNJ8, KIF1C, LILRB2, LRRC37A3, LRRTM2, MAPK11, MAPK7, MBD2, MPPE1, MUC8, NCKIPSD, NKX2-5, NMNAT2, NOX1, OSBPL10, PARVB, PCDHB1, PDAP1, PDE10A, PEG10,
PIGC, PKNOX2, PML, PPP1R37, PRDM9, PTPRB, RNF125, RUNX1, S100A8, SLC11A1, SLC17A7, SPOCK1, SSX3, STS, TNFSF18, TNMD, TRIM49, TRPV6, UBQLN4, URB1, ZER1, ZNF646, ZNF682

Decreased expression (98):
ADGRE1 ADH7 AP1S1 APOLD1 ATG10 B9D2 BCAS1 BIRC7 C5 CAMK1D CCDC25 CCDC71 CDKL3 CES3 CFHR4 CGA CHRNA2 CHRNA6 CIDEB CPB2 CYP26B1 DBF4B DCBLD2 DDX54 DNASE1L3
DSPP DUSP13B ENO3 ERCC2 FBXO2 GABRB2 GAS2 GK3 GNG7 GRM6 GSTP1 GTF3C5 HCAR3 HMOX1 HOOK1 HROB IL18 INHA ITFG2 ITIH2 KHDRBS3 KIT KRT75 KRT83 LEFTY2
LENEP LMTK2 MAGEA3 MAPK10 MTMR6 MUC3A MX2 N4BP2L2-IT2 NRGN NUPR1 OR2S2 PACS1 PARG PEX26 PIPOX PLAC4 PRELID3A PTK6 RASSF2 RGS19 RND1 RNF122 RPS4Y1 SAMD9 SCN10A
SEMA3G SERPINA5 SERPINF1 SLC43A1 SLC66A1 SLCO2A1 SNCAIP STIM1 STK16 SULT1E1 TAS2R4 TBC1D2 TFAP4 TLR2 TOR4A TRMT44 UCN UNC119 VPREB3 WNT16 ZNF205 ZNF230 ZNF76
